# Prdm1 Inhibits Colon Organoids GSE101668 1

Organism: Homo sapiens
Source: Enrichr library RNAseq Automatic GEO Signatures Human
Set type: genes differentially expressed between conditions of a GEO RNA-seq study

Up-regulated or higher (250):
TPM1, CAMK1D, IPO8, LCOR, ITPRID2, PABPC1, EIF2AK2, CGAS, DDX21, MALSU1, GDAP1, PRPF4, KCTD14, LYAR, CEP295, SPOPL, GALNT18, RSL1D1, NOL8, HK2, CHCHD7, UBE2W, SEPSECS, PALLD, UTP20,
NPM1, CHD1, EIF4E, MRPL13, PSMA3, PTP4A1, KRAS, CDK7, CDK6, CDCA5, CRIM1, RP13-1032I1.10, SLCO5A1, CCT8, STX7, CA12, SNRPB2, CDIN1, WDR87, ZNF556, TIMM21, SNRPD1, RAB4A, KRT85, PLAG1,
MRPL35, DCAF1, STAM, KLHL8, H1-2, PGM2, ADAT2, SINHCAF, IGF2BP3, DGKE, BCLAF1, RP11-864N7.2, PRKAB1, AC008074.1, EIF5, REPS1, ZNF883, RTRAF, PPA1, SERINC5, SNX16, PRPF18, POLR1H, ABHD17C, TSR1,
ADGRA3, AP2B1, CDC20, ADSS2, POLR1B, TXNDC9, EDN1, DCLRE1C, GPD1L, SET, MRPL30, WDR35, HSP90AA1, MET, PTTG1, MAP3K2, EIF4A2, MAGOH, AGO2, USP14, LNX1, INTS13, NUCLEOLIN, SUB1, RALA,
MFAP3L, RBM12B, OPA1, KCNE1, HNRNPAB, KIF5B, USP46, MTRNR2L8, PUS7L, PSMD12, ANP32A, RPL7L1, TRMT11, HNRNPA3, LRRC49, PPID, DDX18, PUM3, SLC20A1, ELP1, ZNF449, PNPT1, RPS29, OTUD6B, RGS16,
AFG2A, GXYLT1, SLC1A3, DNAJC2, COL14A1, PMAIP1, PHIP, ELOC, PTBP2, ARG2, HTN3, EIF4G2, CUL3, IGF2BP2, EXOC1, EIF3J, JAG1, MYC, TMEM126A, GIMAP1, ANKRD42, RP11-215A21.2, PTCHD4, CALD1, NCBP1,
RGPD1, ATP11C, HLA-DQA1, RAPH1, GRPEL2, CLASP1, AURKAP1, CYSLTR1, EEF1A1P36, UCK2, RP11-864J10.2, NSFP1, STYX, ZMPSTE24, LDHA, TMEM33, CMBL, SAMHD1, POLR3E, SACS, P2RY1, FGL2, SLC2A13, NAV3, BLOC1S6,
BRD7, LIN7C, TNFRSF10D, RBMX, TFB2M, ERCC3, PPAT, PPP1R12A, ZBTB11, GOLGA4, NME1-NME2, NAF1, NAA50, GEMIN5, ATAD2, PTPN4, RHOBTB3, MICOS10-NBL1, CHRNA5, PAQR3, MKLN1, MAPRE1, MYCBP2, TTF1, ODC1,
H2AC6, RRP15, EAF1, TAF1D, TOMM5, ABCC9, LCORL, PDE7B, TXLNG, RAB21, FOXP1, MAK16, BAG4, UST, ZNF654, SERPINE1, AHCTF1, YBX3, PRDX6, CCT3, NFE2L3, FMNL2, ACSL1, TICRR, YBX1,
CLNS1A, CCNJ, PTGES3, CSE1L, PPTC7, VMP1, MT-ND1, AP000275.65, MT-ATP8, CCN2, CDV3, GALNT1, UTP4, PLD6, CEBPZ, SBNO1, CYCS, XPO1, EIF3H, SPRED3, TRNT1, MYCBPAP, CLTC, CHUK, RPL22

Down-regulated or lower (250):
AACSP1, ABCB6, AC109486.1, ACOXL, ACSS1, ACTR1B, ADAM15, ADAMTS16, AGO4, AGRN, ALDOC, AMDHD2, ANKRD30BP2, ANO8, ANO9, AP005901.1, APOC1, APOLD1, AREG, ARHGEF40, ARHGEF6, ARL14EPL, ARSA, ATF6B, ATG2A,
ATP13A2, ATP2A3, C19orf33, C2CD3, C2CD4C, CA9, CD109, CD151, CD68, CDH24, CDKN2A, CDKN2B, CERCAM, CHMP6, CHTF18, CLIP2, CLPTM1, COL13A1, COL26A1, COL4A2, CORO1B, COX18, CTC-471F3.5, CTD-2554C21.1, CTD-3105H18.14,
CTSD, DCBLD2, DCXR, DNASE1L1, DNPH1, DPP7, DUSP8, ECH1, ENTPD8, EPN1, ESAM, FAAP100, FBXW4, FLNA, FOXRED2, GALK1, GCAT, GCNT4, GLYCTK, GPAA1, GPR108, GPR162, GSDMD, HES4, HEY1,
HKDC1, HLA-B, HLA-C, HLA-F, HMGCS1, HR, HSD3B7, IAH1, IDH2, IFI30, IFI35, IL13RA2, JOSD2, JUNB, KCNN4, KHNYN, KRTCAP3, LA16C-13E4.3, LAMB2, LCP1, LENG8, LETM2, LLGL1, LRFN3, LRPAP1,
LY6E, MAGEB2, MAN2C1, MAP3K11, MARCHF4, MED14, MLLT11, MPG, MUC1, MYEOV, MYH15, MYO7A, NAGLU, NAPRT, NME4, NNMT, NOTUM, NRBP2, NT5E, OGDH, ORAI2, PARP10, PARP6, PAXX, PCLO,
PCP4, PDCD1, PDZD2, PGAP6, PGGHG, PIGQ, PKN3, PLD3, PLEKHM2, PLXNB2, PNPLA2, POLD4, PPME1, PRSS8, PTPRH, PTRH1, PYCR3, QTRT1, RAB26, REEP6, RHBDD3, RHOT2, ROBO3, RP11-551L14.7, RP5-864K19.6,
RPLP1, RRP1, S100A10, SELENOM, SEMA3D, SGPP2, SIGIRR, SIGMAR1, SIPA1, SIPA1L2, SLC16A5, SLC2A10, SLC33A2, SLC38A10, SLC3A2, SLC46A3, SLC50A1, SNAI2, SPATA20, SREBF1, SRP9P1, ST6GALNAC6, STING1, SYNE4, SYTL3,
TCIRG1, TENM2, TINAGL1, TMEM145, TMEM175, TNPO2, TOR2A, TP53I13, TRIB1, TRIM38, TRIM60P17, TRPV3, TUBGCP6, TYK2, UAP1L1, UCP2, UROS, VEPH1, YPEL3, ZBED10P, ZBTB42, ZFP14, ZFP28, ZFP30, ZFP82,
ZNF100, ZNF180, ZNF20, ZNF222, ZNF248, ZNF260, ZNF283, ZNF345, ZNF383, ZNF404, ZNF420, ZNF432, ZNF442, ZNF443, ZNF45, ZNF461, ZNF467, ZNF470, ZNF471, ZNF490, ZNF519, ZNF527, ZNF529, ZNF540, ZNF566,
ZNF567, ZNF568, ZNF569, ZNF571, ZNF573, ZNF582, ZNF583, ZNF585A, ZNF595, ZNF607, ZNF625-ZNF20, ZNF699, ZNF71, ZNF736, ZNF76, ZNF763, ZNF780A, ZNF780B, ZNF790, ZNF799, ZNF829, ZNF841, ZNF850, ZNF875, ZNF878

Study: GSE101668
